Organism: Mus musculus
Source: Enrichr library RNAseq Automatic GEO Signatures Mouse
Set type: genes differentially expressed between conditions of a GEO RNA-seq study

Up-regulated or higher (250):
Tmem181b-ps, Gca, Tlx2, Trim44, Prpf38b, Ccp110, Igdcc3, Aff4, Gm14692, Esx1, Sh3bp5, Mtrr, Spc25, Scml2, Wdtc1, Rarg, H2-M5, Eif5, Tbx3, Slc25a45, Lyplal1, Mthfd2, Smap2, Efhc2, Ccdc172,
Cpt1c, Oaz2, Stk31, Tle3, Senp3, Snx5, Atp1b2, Brdt, Cd74, Ano1, Odad4, Prmt2ip, Pmaip1, Ube2d2a, Pim1, Ccnd2, Fxr2, Gm14514, Brsk1, 8030474K03Rik, Npepl1, Wdr95, Sycp2, Ttll3, Gys1,
Pdgfrb, Aebp2, Ddias, Itga5, Nr6a1, Ifrd1, G430049J08Rik, Smc1b, Arl4d, Erf, Otud7b, Pabpc1, Sdc4, Ttll6, Jarid2, Tktl2, Zmiz1, Prdx1, Wdr35, Polr3d, Sycp3, Zwilch, Dhx32, Piwil2, AI481877,
Ptp4a2, Fam111a, Hmox1, Phtf2, Rbpj, Trpm1, Tpd52l1, Elobl, Ddit4, Foxo3, Gm14300, Ercc6, Tjap1, Cdv3, Pias2, Dmc1, Irag2, Mkrn1, Ccng1, Zfp580, Cmip, Cisd3, Ptpn14, Prdx6, Fbxl20,
Rec114, Celf1, Cd68, Tmem231, Pierce1, Cox7b, Mycl, Fubp3, Cited2, Smg7, Abca1, Acad11, Zfp365, Ddx4, Nkx1-2, Gm6858, Pbx1, Erbb3, Med13l, Ano3, Slc48a1, Pet117, Hmcn2, Atox1, S100pbp,
Cth, Ankrd45, Psmb3, Fthl17e, Suz12, 1700024B05Rik, Pdcd6ip, Notch3, Gpc4, Kcmf1, Tnrc18, Acacb, Rhbdd1, Chka, Slc9b1, Kif2a, Tex15, Cttn, Atp2a2, Ctsd, Pramel12, Capn11, Gtpbp10, Pum1, Cd84,
Dglucy, Trp53inp1, Gmfg, Plk2, Npl, Arl8a, Kif1a, Mreg, Cd80, Golim4, Znrf1, Ptpn7, Dazl, Spen, Ren1, Rbm17, Casz1, Upf3b, Neb, Gm5976, Mdm2, Zan, Gm1140, Fkbp6, Arl14epl,
Mageb4, C2cd5, Kat6b, Etv4, Mtf2, Baz2b, Skida1, Tmem150a, Mfap4, Cdx1, Serinc3, Kit, Cnn3, Ivns1abp, Dpy19l3, Akr1a1, Ybx1, Stag3, Dennd10, Mrpl1, Rad9b, Oat, Msh6, Ece1, Smc5,
Tle5, Trp73, Nabp1, Sgo2b, Slc25a4, Mtch2, Tub, Stx17, Laptm5, Qki, Col9a2, Ctsf, Megf11, Dyrk3, Rb1, Prss42, Sh3pxd2a, Tex19.2, Arhgap20, Dlgap3, Nceh1, Pacsin1, Slc25a42, Lactb2, Gm14296,
Tsx, Rhox5, Chac1, Ncoa3, Pou2f3, Pwwp3a, Bloc1s2, Shld2, Cidea, Dapk1, Atxn2, Nanog, Ddx3x, Tmem181a, Fam25a, Sesn2, Mllt10, Rbm44, Tulp2, Ssc4d, Eef2, Adgre5, Ice2, Srcin1, Lhx6

Down-regulated or lower (250):
Abcc5, Ablim1, Adamts9, Adgrg6, Aebp1, Ago1, Ahr, Ajuba, Akt1, Anxa1, Aoah, Aox3, Arhgdia, Arhgdib, Arln, Asxl3, Atp10a, Atp1a4, Atxn10, B3gnt3, B3gnt7, Bcar3, Bcl3, Bhlhe40, Bnc2,
Cables1, Cacnb3, Camkv, Carmil2, Castor1, Ccdc102a, Ccdc136, Ccdc88c, Cd24a, Cdh2, Cdh3, Chd3, Chpf, Ckap4, Clca3b, Cnpy1, Cobll1, Col27a1, Cripto, Ctdsp1, Ctnnd2, Ctsa, Cxadr, Dab1, Ddah1,
Ddc, Dennd1b, Dhcr24, Diaph1, Dmtn, Dnajc6, Dok2, Dppa3, Dpysl2, Dpysl5, Dtx3l, Dusp7, E2f8, Ebf1, Elavl3, Elmo1, Emb, En2, Epb41l3, Epcam, Erap1, Evx1, F2rl1, Fads1, Fam169a,
Fam222a, Farp1, Fbxl16, Fgf10, Foxj2, Foxp4, Fry, Fut9, Gabrb3, Gad1, Galnt7, Gc, Gcnt4, Gdf3, Gfpt2, Gjb3, Gjb4, Gldc, Gli3, Gm15784, Gm17131, Gm17132, Gm3052, Gm42927, Golm1,
Gpr137b, Grb10, H1f0, Hdac3, Hspb8, Ifitm1, Ifitm3, Ina, Irak3, Itgb1, Jak3, Jam2, Jund, Jup, Kank2, Kcnab2, Kcnc3, Kcnk1, Kctd6, Kdm4c, Khdc3, Kif23, Kif26a, Klhl13, L3mbtl3,
Lamb1, Large2, Lefty1, Lgr4, Lifr, Lima1, Llgl1, Loxl4, Lpar6, Lpl, Lrrn4, Lrig1, Lrp3, Lrp5, Lrrc34, Lrrc8a, Lrrn2, Madd, Map2, Map3k5, Mapk8ip1, Mark1, Mest, Mia3, Mitf,
Morc1, Mov10, Mpzl2, Mt1, Mtss1, Napepld, Ndrg1, Nf2, Nin, Nod1, Nptxr, Nrp2, Nt5dc2, Ntn1, Parp14, Pcbp4, Pcdh19, Pde10a, Pdgfc, Pdlim4, Pip5k1c, Plagl1, Plce1, Plekha2, Plekha4,
Plekhh1, Plscr1, Plxnb1, Pnma2, Pou4f2, Ppm1l, Ppp2r2c, Ppp4r1, Prdm1, Pkd2, Ptprf, Ptprk, Pvr, Ramp2, Reg2, Rhox6, Rhox9, Rims2, Robo1, Rps6kl1, Sall1, Sall3, Sash1, Satb2, Sema5a,
Sema7a, Serpina3m, Setbp1, Spp1, Sh3gl2, Sh3tc1, Shank3, Slc16a6, Slc27a2, Slc28a1, Slc35b4, Slc35c1, Slc38a1, Slco4c1, Slit2, Smarca2, Spire2, Sqle, Ssh1, Stc2, Stmn1, Stmn2, Stx3, Sulf1, Syt7,
Tbc1d24, Tbc1d4, Tbc1d9, Tdrd12, Tes, Tesk1, Tfpi, Tmem63a, Tpbg, Tpm4, Trak1, Tyro3, Ube2e1, Ucp2, Unc5b, Upp1, Usp43, Vcan, Vim, Wfdc2, Wwc2, Yes1, Zbtb38, Zcchc3, Zfp827

Gene set: Rnaseq Tx1072 Wt Hdac3Ko GSE116478 1
Study: GSE116478
